# MGS1183 Murine age10w heart Lmna H222P knockin EDMD model homozygous v control GSE6398

Organism: Mus musculus
Source: Enrichr library SysMyo Muscle Gene Sets
Set type: genes differentially expressed in disease samples or models against controls
Resource: http://sys-myo.rhcloud.com/

Up-regulated or higher (216):
1700025G04Rik, Acot9, Acta2, Actr3, Adat2, Adipoq, Ahnak2, Aldh9a1, Anapc4, Angpt1, Anxa1, Ap1s2, Aplnr, Apoe, Arhgap35, Arl6, Axl, Bambi, Bex1, Bgn, Bicc1, Bmper, C3, C3ar1, Ca3,
Carns1, Ccdc80, Ccr2, Cd302, Cd52, Cd68, Cd74, Cers4, Cfd, Cfh, Col1a1, Col1a2, Col3a1, Commd6, Comt, Csrp2, Ctsc, Ctsz, Cyb5r3, Cyp1b1, Dcn, Ddit3, Ddr1, Derl1, Dkk3,
E230013L22Rik, Ecrg4, Egr1, Ehd4, Eif5, Elovl1, Emp3, Enah, Ephx1, F11r, Fam32a, Fam8a1, Fam98b, Fat1, Fbln2, Fcgr3, Fgl2, Fhl1, Filip1l, Fkbp10, Fmod, Fn1, Frg1, Frmd6, Fstl1,
Gas1, Gas6, Gask1b, Gga2, Gm11627, Gm11716, Gnai1, Golm1, Gpm6b, Gpx3, Grn, Gstt2, H1f2, H2-Aa, H2-Ab1, H2-D1, H2-Eb1, H2-T24, H3f3b, Hacd4, Hddc3, Hexb, Hk1, Hmgn3, Hnrnpdl,
Hpf1, Hycc1, Id2, Ifi30, Ift57, Igf1, Igfbp4, Igfbp5, Iqgap1, Itgb5, Kmt2a, Lamp2, Lgmn, LHFP, Lyz2, Malat1, MARC2, Medag, Mgp, Mmp2, Mmrn2, Morc3, Mov10l1, Mpzl1, Mrc1,
Mtus2, Mxra8, Myh7, Myl4, Myl7, Myl9, Niban1, Nmrk2, Nol11, Arc, Npc2, Nppa, Olfml1, Olfml2b, Pam, Pbrm1, Pbxip1, Pcgf5, Pcolce, Pdgfra, Pdlim3, Pdlim5, Phf21a, Phlda1, Phldb2,
Pitpnc1, Rbp7, Pon2, Postn, Ppp1r12a, Prelp, Prg4, Prmt2, Prr13, Prrc2b, Psat1, Psmd12, Ptgfrn, Ptprc, Rabgap1l, Rasl11b, Rbbp9, Rbm20, Rbm43, Rbp1, Retnla, Rftn1, Rin2, Rnase4, Rnf145,
Rtn4, Rtn4rl1, S100a6, Sap30, Serpina3n, Serpine2, Serpinf1, Serping1, Sfrp2, Spp1, Sln, Snhg8, Sox4, Sulf2, Supt16, Tagln, Tbca, Tbcb, Tbl1x, Tbx20, Tceal9, Tcf21, Tenm3, Tfrc, Tgfb3,
Tgfbi, Thsd7a, Timp1, Timp2, Tkt, Tm4sf1, Tmed9, Tmem184c, Tmem51, Tnip1, Tprg1l, Tspo, Tyrobp, Wdfy1, Wdr6, Xpnpep1

Study: GSE6398
